BRD-K10882151_BO2 (inhibits RAD51)_SW620_6.0_h_40.0_um
Homo sapiens, Harmonizome dataset LINCS L1000 CMAP Signatures of Differentially Expressed Genes for Small Molecules

Set type: small molecule perturbation
Association: gene-small molecule associations by differential expression of gene following small molecule perturbation
Measurement: gene expression by L1000 assay

Increased expression (56):
TFF1, DDIT3, KRT6B, HEPH, ABCB1, SRGN, DUSP4, DNAJC12, SQSTM1, DNAJB1, HMOX1, NID2, VPS28, CHAC1, MICAL2, SOX9, HSPA1A, JCHAIN, FOSL1, DUSP5, GEM, STEAP1, CRYAB, CTSZ, TUBB6,
HSPB8, ITM2A, NMRK1, PHLDA1, FN1, TMEM47, STC2, IRS2, TMEM176B, HSPA6, HSPH1, MT1F, GCLM, TFF3, MT1M, UPP1, ANPEP, 1060P11.3, SERPINB5, NTRK2, ADM, DDIT4, FTH1, CNN3, FHL2,
SEL1L3, TBX3, SLC16A4, SLC7A11, EDNRB, FCGBP

Decreased expression (17):
- APMAP (adipocyte plasma membrane associated protein)
- BLNK (B cell linker)
- CTSH (cathepsin H)
- GNAS (GNAS complex locus)
- GPRC5B (G protein-coupled receptor class C group 5 member B)
- IGHM (immunoglobulin heavy constant mu)
- KIF20A (kinesin family member 20A)
- NT5DC2 (5'-nucleotidase domain containing 2)
- PAFAH1B3 (platelet activating factor acetylhydrolase 1b catalytic subunit 3)
- PDGFA (platelet derived growth factor subunit A)
- PLK1 (polo like kinase 1)
- PTCH1 (patched 1)
- RAD21 (RAD21 cohesin complex component)
- RBP4 (retinol binding protein 4)
- UBL3 (ubiquitin like 3)
- VSNL1 (visinin like 1)
- ZNF185 (zinc finger protein 185 with LIM domain)
